Organism: Mus musculus
Source: Enrichr library RNAseq Automatic GEO Signatures Mouse
Set type: genes differentially expressed between conditions of a GEO RNA-seq study

Up-regulated or higher (250):
Adam8, Adat2, Add3, Adgre5, Ahcy, Alkbh4, Alox5ap, Anp32b, Ap2s1, Aprt, Arfrp1, Arhgdib, Arpc5, Arpp19, Arrb2, Atg3, Atp1a3, Atp5if1, Atp5mc1, Atp5mg, Atp5pb, Atp6v1g1, Atxn1l, Blnk, Bst1,
Btf3, Cables1, Calm1, Capza1, Capza2, Carhsp1, Carnmt1, Ccl6, Cct3, Cd177, Cd33, Cd37, Cd52, Cd53, Cd59a, Cdc37, Cdc42ep2, Cdip1, Chac2, Clec4a2, Clec4e, Clic1, Coro1a, Cox4i1, Cox7a2,
Coxfa4l3, Cript, Cs, Csf1, Cyba, Cyfip2, Cytip, D8Ertd738e, Dazap2, Dcun1d1, Derl1, Dhx35, Dnajc9, Dntt, Dusp12, Edf1, Eif4ebp1, Eloa, Enpep, Esd, Evi2b, Fam32a, Fbl, Fcer1g, Fcgr3,
Fkbp4, Foxd4, Fpr2, Frg1, Ftl1, Fut8, Fxyd5, G0s2, Galns, Gdap2, Gkap1, Gm10053, Gmfg, Gnb1, Gpsm3, Grk2, Grpel1, Hint1, Hmgb1, Hmox2, Hopx, Hsd11b1, Ifitm2, Ifitm6, Igsf6,
Il1r2, Ino80b, Insc, Itgal, Kansl2, Klhl6, Lamp1, Lamtor5, Lcn2, Lcp2, Lgals1, Lilrb4a, Lilrb4b, Lipg, Llph, Ltb4r1, Lurap1l, Map2k2, Mapk13, Mcemp1, Men1, Mgat1, Mospd1, Mrpl16, Mrpl22,
Mrpl34, Mrps23, Mrps35, Mtch2, Mtres1, Mxd1, Mybbp1a, Myl12b, Naca, Napsa, Ncbp2as2, Ncf4, Drg1, Ndufa11, Ndufa3, Ndufa7, Ndufb6, Ndufc2, Ndufs6, Ndufs7, Nfkbid, Nucleolin, Osm, Ovca2, Parvg,
Pcdhga8, Pfn1, Pgam5, Pilra, Pilrb2, Pin4, Plac8, Plaur, Plbd1, Pon2, Ppcs, Ppp1cc, Prcp, Prep, Prps2, Prr13, Psat1, Psma7, Psmb3, Psmc3, Psmd4, Psmd6, Psmd8, Psme1, Ptger1,
Ptma, Ptpn6, Rab3d, Rab5if, Rac2, Ranbp1, Rasgrp4, Rassf5, Rbm42, Rhog, Rhot2, Rhov, Rnf44, Rp9, Rpl10, Rpl14, Rpl15, Rpl18, Rpl19, Rpl26, Rpl29, Rpl3l, Rpl41, Rpl6, Rps19bp1,
Rps2, Rps27l, Rps28, Rps9, Rpsa, S100a6, S100a8, S100a9, Sap18b, Sarnp, Selenoh, Selenow, Sem1, Serpinb1a, Sh3bgrl3, Siva1, Slc25a22, Slfn2, Slfn4, Smim12, Snrpb, Snrpd3, Snx2, Sorl1, Srgn,
Ssu72, Stk17b, Tada2b, Tagln2, Tceanc, Thumpd3, Timcc, Tmem127, Tmem248, Tmem40, Tmsb10, Tomm5, Lcp1, Trib3, Tspo, Tuba1b, Twnk, Txn2, Tyrobp, Uba7, Ube2j2, Ucp2, Uhrf1, Wfdc21, Xlr

Down-regulated or lower (250):
Pnma8b, Omd, Gramd1c, Klhl36, Nav2, Knl1, Dner, Ache, Trps1, Npas3, Kctd18, Matcap2, Fbxw9, Gm6069, Cabin1, Rab31, Fbln7, Plekhg4, Lamc2, Slc5a6, Brwd1, Zbtb20, Matn3, Gli3, Dst,
Kyat3, Tbx18, Fam13c, Hhipl2, Pcdh9, Fbln2, Lrig3, Mcoln2, Mgarp, Prr15l, Zfp286, CAAA01093158.1, Anks6, Zfp317, Sertad4b, Pick1, Parm1, Synpo2, Rwdd3, Mertk, Mast2, Dnajc22, Itpkc, Them4, Ugdh,
Sbf1, Fbxw20, Zfp459, Arsj, Unc5c, Sh3bp4, Vars2, Ccdc18, Dot1l, AA986860, Klrg2, Fbxl4, Tshb, Or52ae9, Gls, Gm10277, Tnn, Tmprss2, Sc5d, Inha, Tet1, Mtus2, Taf4b, Nbeal1, Tspan2,
Il3ra, Dnah7b, Oprd1, Auts2, Depdc1a, Zfp827, Ednrb, Prr5, Ap2a1, Fam184a, Lrrc56, Glt28d2, Clcn6, Tmem171, Rnd1, Ggt7, Abl2, Angptl6, Gbp8, Fbf1, Sh3bp2, Prrx2, Gm12529, Kifap3, Moxd1,
Raver2, Myo18b, Pla2r1, Ttc21a, Synm, Dhx9, Gm5340, E130308A19Rik, Col9a2, Sun1, Snx33, Ephb3, Nhej1, Pdpr, Gm3512, Fam25a, Arvcf, Ecm2, Eid3, Mpl, Plxdc1, Mok, Fam186a, Spag1, Itpr3,
Abcb1a, Mtfr2, Cphx1, AU041133, Kif20a, Mboat2, Vps35l, Baalc, Abat, Map4k5, Cdkl5, Cry2, Apol7e, Htra3, Pde3a, Zfp932, Hs3st3b1, Meox2, Pcdhgb5, Phxr4, Bcdin3d, Pdp1, Ca9, Cyb5d2, Fam168a,
Kcnma1, Prorp, Col12a1, Hmbox1, Rasgef1c, Prkd1, Pkd1, Stim1, Gpatch2, Acsl3, Elf3, F930015N05Rik, Lrsam1, Kctd4, Tigd2, Wnt10b, Nfatc2, Cfap69, Osr2, Gm10330, Scn7a, Plau, Fbxl7, Setmar, TCTE3, Muc1,
Drc1, Sema3c, Mfge8, H6pd, Zik1, Evi5l, F3, Eps8l1, Zc2hc1c, Nqo1, Mfap5, AW551984, Sacs, Hc, Zfp933, Fbxl22, Unc13b, Elmod2, Srxn1, Clvs1, Btd, Tmem51, Gm7285, Lrrtm2, Bbs12,
Phyhd1, Tubgcp3, Per2, Dchs2, Zfp13, Ppp1r14c, Gm8495, Syt8, Limd1, Asap3, Sulf2, Wwtr1, Dusp18, Zfp507, Fzd4, Itga8, Ccdc170, Duxbl1, Paqr5, Itgav, Mroh5, Armc9, Kcnab1, Zeb1, Stk36,
Tpbg, Sec16b, Adhfe1, Paqr8, Herc2, Slfn10, Septin3, Pam, Ppil6, Spaca6, Vtn, Smtn, Trio, Ttll1, Dnaja4, AC164883.2, Ccl11, Fggy, Sack1d, Dnai4, Gprc5a, Crygn, Cep72, Rhbdd3

Gene list: Microrna-138 Bone Myeloma Niche GSE111651 1
Study: GSE111651
